Organism: Homo sapiens
Source: Harmonizome dataset Tahoe Therapeutics Tahoe 100M Perturbation Atlas
Set type: drug perturbation
Association: gene-drug perturbation associations by differential expression of gene following drug perturbation
Measurement: gene expression by RNA-seq

Increased expression (100):
UBC ITGA2 RPS27A EIF1 UPP1 NPM1 RPL37A FTL PCBP2 RPL9 ELF3 HSP90B1 CTNNB1 RPS12 IFI27 EEF2 RPS13 SET MDM2 HSP90AA1 RPS8 PABPC1 HSP90AB1 MT2A RPS29
MYL6 RBM25 HLA-B RALA APLP2 RPL37 RPL7 ZNF148 KTN1 CTNND1 RPL30 MAP4K3 HLA-A FBXO32 DNAJC5 TUBB4B RPL15 MYO5B PKM RPS17 MYH9 GBE1 RPS6 CNOT8 HSPA8
PLAUR RPL23 RPS25 ESRP1 GPCPD1 FHIT ARRDC3 FNBP4 ENO1 PPP2R5A TNPO1 SERPINB1 CLDN12 MINDY2 AGAP1 NEK7 MSN GPC6 BMPR2 TPM3 ROCK1 RAD51B RPS10 USP9X ANO6
SCAF11 RPL31 RNF19A POLR2B IMMP2L GPD2 NCKAP1 LDHB STAT3 PDIA4 ANKRD36C RTN4 HNRNPA1 RPLP1 RPL17-C18orf32 SREK1 RPS27 FMNL2 CD44 PPP1R12A PPFIBP1 RPS3 VPS13B CTSB ARPC1A

Decreased expression (100):
FN1, ASPH, ALCAM, PTMA, HSPA5, LMO7, YWHAZ, TM4SF1, TSC22D2, HMGA1, CCND1, PLAU, GRB10, TMSB10, ZSWIM6, RAD21, RAB7A, ANXA2, AREG, ACTG1, BHLHE40, RBPJ, NAMPT, POTEF, FNDC3B,
NFKBIA, KRT7, ZFP36L1, KMT2E, COPA, TPT1, TMEM263, CD55, CALM2, S100A10, PGK1, RBM39, KDM5B, WASF2, IFRD1, GAPDH, FUT8, H1-0, CD2AP, MBOAT2, SEC31A, FAM162A, RRBP1, DCBLD2, HILPDA,
HDLBP, TMEM123, SLC5A3, MORF4L2, SEC24D, DYRK1A, PDLIM5, FAM13A, LMAN1, ABL2, RLF, NEDD4L, ZNF292, LMNA, GOLGA4, IGFBP3, EZR, PFKFB4, TNFRSF10D, TOP1, NPEPPS, EIF4G2, ARF1, CRABP2, CTSD,
DSG2, ANLN, LAMC2, SH3KBP1, LCORL, NR3C1, MBNL1, LY6E, CERT1, SCD, HNRNPA2B1, RUNX1, GNAS, PAPOLA, ACBD3, MYOF, RPL32, QKI, SMURF2, TMSB4X, TPI1, HNRNPU, LPP, NUCKS1, NFKBIZ

Set: Lenalidomide (hemihydrate)_NCI-H2347
Lenalidomide (hemihydrate) perturbation in NCI-H2347 cell line (Tahoe Therapeutics)
